CPC012 MCF7 24H-BRD-K95976153-10.0
Homo sapiens, Enrichr library LINCS L1000 Chem Pert

Set type: genes differentially expressed after treatment with a drug or compound
Resource: https://clue.io/

Up-regulated or higher (38):
ADCY9, ADH5, APMAP, ASRGL1, ATAD2, AVEN, BLNK, BLOC1S1, BMP7, CBLL1, CCL25, CDC14A, CEP76, CREB3L1, DDX31, DNAJC6, DPT, FERMT2, GNAT1, GRID2, GUCY1B1, GUCY1B2, HESX1, HLA-DRA, ITGA2B,
ITGB5, KCNJ5, MLX, MVB12B, NOS2, NOTCH2, PTGDR, RBM15B, SLC27A3, SNCA, STK10, TOX4, TRIM13

Down-regulated or lower (13):
- ADCY2 (adenylate cyclase 2)
- ASB8 (ankyrin repeat and SOCS box containing 8)
- ATF7IP (activating transcription factor 7 interacting protein)
- ATN1 (atrophin 1)
- ATOX1 (antioxidant 1 copper chaperone)
- C2orf68 (chromosome 2 open reading frame 68)
- C2orf72 (chromosome 2 open reading frame 72)
- CACNA1I (calcium voltage-gated channel subunit alpha1 I)
- CCL19 (C-C motif chemokine ligand 19)
- G6PC2 (glucose-6-phosphatase catalytic subunit 2)
- NTRK2 (neurotrophic receptor tyrosine kinase 2)
- PLEKHH3 (pleckstrin homology, MyTH4 and FERM domain containing H3)
- STAT5B (signal transducer and activator of transcription 5B)
